Gene list: KNG1
Species: Homo sapiens
Database: Harmonizome dataset LINCS L1000 CMAP CRISPR Knockout Consensus Signatures
Description: kininogen 1. This gene uses alternative splicing to generate two different proteins- high molecular weight kininogen (HMWK) and low molecular weight kininogen (LMWK). HMWK is essential for blood coagulation and assembly of the kallikrein-kinin system. Also, bradykinin, a peptide causing numerous physiological effects, is released from HMWK. Bradykinin also functions as an antimicrobial peptide with antibacterial and antifungal activity. In contrast to HMWK, LMWK is not involved in blood coagulation. Three transcript variants encoding different isoforms have been found for this gene.[provided by RefSeq, Nov 2014] (NCBI Entrez Gene Database, 3827)
Link: https://ncbi.nlm.nih.gov/gene/3827
Set type: gene perturbation
Association: gene-gene associations by differential expression of gene A following perturbation of gene B
Measurement: gene expression by L1000 assay

Increased expression (250):
XIC, IFI27, SLC5A6, RGCC, FABP4, CXCL8, CSRP3, ANXA3, AKAP12, TCN1, S100A8, ANXA1, PTGS2, CXCL12, CXCL5, TFF1, S100A9, ISG15, ATF3, BCL2A1, NKG7, EGR3, AKAP8, PSAT1, ALOX5AP,
IL32, GPM6B, XCL1, S100P, CST7, SMC1A, FXYD3, OPTN, GZMA, GZMB, CEMIP, SLC39A14, CLEC2B, TUBB2A, CAV1, CAMK2N1, CHRDL1, NFATC3, SLC16A1, BEX3, NRN1, RND3, IFITM1, LTF, MCL1,
GYPC, ETHE1, P2RY14, SNHG32, DKK1, DNAJA3, CXCL10, LINC00623, EGR2, LY96, ASS1, FCER1A, S100A14, EDNRB, CCL4, SPARCL1, PRTN3, PTGER4, H2AC6, TCEAL9, CPA3, ITK, IFI44L, MMP10, SLC6A14,
SRGN, IL1R2, AREG, MGST3, ARID4A, RARRES1, AZGP1, PSAP, TXNIP, DNAJB9, ADAMTS5, FYB1, TNFSF10, SERPINB9, FCGR3B, H2AC25, TARP, ATG5, RRM2, MYO1C, PDE4B, SOD2, HBB, FBN1, ARHGEF3,
ZBED2, DCN, MS4A4A, STOM, IL13RA2, CCNB1IP1, ELANE, ABLIM1, CEACAM1, ABCA8, RPL36, ADH1B, AQP1, CXCL11, YPEL5, UFC1, BIRC3, ASNS, RELB, DNAJC12, SLC2A5, MNDA, CA2, PROM1, RBM34,
GPR65, GPR171, CLIC5, SELE, PTPRZ1, GZMH, MYBPC1, SCGB2A2, CEACAM6, S100A7, CEBPB, GIMAP4, MPO, BTN3A3, AP1S2, ADPRM, OSTM1, RAB11FIP1, DAZAP2, IER2, CCL5, KDM6A, IFIH1, DRC9, MMP8,
C1orf54, FIS1, RGS10, RHOB, BTN3A1, ARL4A, CHAC1, PLAU, PHLDA1, NCF2, COX7A1, PI3, TAC1, CXCL6, VAMP8, FNTA, IL18R1, CRTAM, CDC42, PRF1, ADD3, KLK6, CALML5, PLP2, UXT,
TMEM100, TGFBR2, GABARAPL2, POLR1D, LY6D, CD69, MCTP1, CCN3, ACE2, MRPS16, CD55, GABARAPL1, IFIT1, CSF2RB, KDELR3, BTN3A2, FOSL2, MX1, RNF167, IL18RAP, IGFBP2, AADAC, FKBP1B, FHL1, GPR137B,
RAB29, NAT1, IL2RB, DDX3X, ASNSD1, PEA15, CLEC2D, EGR1, KLRB1, SDF2L1, TNFAIP3, PSMB9, ZFP36L2, PIGP, SLC2A10, EIF5A, IL33R, CAV2, VAMP5, ITGAE, CCL8, MYCL, CRYAB, IFI35, RASGRP1,
WIPI1, USP18, PDAP1, ROBO1, TXNL4B, C1QA, JUNB, BMAL2, DNAJB1, PLP1, LUM, MARCHF7, EIF2S3, DAD1, TTC19, PMAIP1, KLF4, CDK14, GZMK, AOX1, MXI1, RIOK3, CEACAM8, IRF9, ORC5

Decreased expression (249):
RPS4Y1 SSBP2 KDM5D EIF1AY FGFR3 PLK1 RRAGA GNAS MAP7 DDX3Y TMT1A CRLF1 AKR1C2 IMPA2 HMGB2 POU2AF1 AKR1C1 WASHC4 SKIC2 ADCY1 HNRNPA2B1 ALDOA HNRNPD CA12 PCDH9
KANK1 MAOA ELN SNAP25 PNN MYH11 PLOD2 CYP1B1 LMNB2 COL9A3 FAM13A FARP1 AQP3 AEBP1 FADS1 HNRNPM SQLE SNRNP70 LSS EML3 INSIG1 BLNK XYLT1 ZMIZ1 PTPRD
CD79A FASN HMGB3 BGN TACC3 FZD2 PTP4A3 PBX3 TUBB4B SLC37A4 HIP1R IPO13 MCM5 CD9 CBX5 COL16A1 RAB25 MTARC1 CPM VPREB3 PKM CYFIP2 USP9Y KANK2 NUDT9
LDOC1 FBP1 AKR1C3 LAMB1 IGHMBP2 SMARCB1 COL2A1 LAMP5 PLXNB2 AUTS2 IRX5 NID2 MAST4 CHST1 CHKB DCLK1 BCAT2 MAGEF1 PPP1R26 SDC2 AGR2 AKT1 CCNF RAPSN RGS5
ARL6IP1 SFTPB HPN KCNJ16 BPIFA1 TBC1D16 ST14 USP22 ABCB6 RABEP2 ZBTB16 SERPINI1 USP13 WDR6 MDFIC LRP8 LYN INTS1 DSP EPHX1 TIMELESS TNK2 HK2 ENG MPZL2
LMO3 MGLL SMAD7 MAP3K5 CCP110 BCL7A SCARB1 TBCD PPP1R14B NINJ2 HNRNPDL CD37 EHD2 SLIT2 MLLT3 DNMT1 MAEA H2AX NETO2 ACAT2 TENM3 NPTX2 CCDC92 HES1 NAV2
TSEN34 NACC2 LGR4 PEX2 PTTG1 SRC TRIM44 DHCR7 CD320 PAPSS1 RUVBL2 GTF3C1 POSTN GLB1 SFTPA2 SCPEP1 PRRC2A PIAS3 SLC43A3 GRK2 ALDH2 PPP4R1 FAM149A PLXND1 FKBP5
PA2G4 NAXD FOXM1 AGT DAPK1 ATP6V1A PLEC CDKN1C ARL6IP4 SLC29A1 SMC4 STK24 PLCXD1 ENO1 NUSAP1 GRAMD4 CALCA ENTREP1 ARHGEF40 CAMK2B SCAMP4 RTN3 PRKCSH EPHB2 S100A2
EFNA5 KRT18 MTCL1 PLXNC1 HELZ HNRNPR SLC47A1 PDGFRB CNPY3 ZNF580 PTPN13 ARHGEF10L NCOR2 PSMD2 HAMP INSR ANPEP THOC6 JAG2 FGG ABCC5 MTA1 MSANTD2 MET MARCKSL1
TSPAN4 TUBGCP3 ATP1B3 EFHD2 CTSZ TGFB1 CREBZF GARS1 ELK3 BAHCC1 PMP22 RUVBL1 YWHAE PEG10 SGSM2 PRPF4 REEP1 C11orf71 NF1 MACROD1 POLE GPAA1 PSRC1 CIT
